Organism: Homo sapiens
Source: Harmonizome dataset CM4AI KOLF21J CRISPRi Gene Perturbation Atlas
Set type: gene perturbation
Association: gene-gene perturbation associations by differential expression of gene A following perturbation of gene B
Measurement: gene expression by RNA-seq

Increased expression (239):
IZUMO1, AKR7L, PI16, CELF6, PPBP, UGT1A8, ZNF664, PRODH2, HGD, HES7, PGBDF, SPOCK2, NOTO, LILRA6, SPDYE6, PET117, GPR75, SIX2, SIX1, LAPTM5, UPK3B, CD274, CFAP74, SOX1, DRICH1,
LRRC56, BIRC3, HCST, ZPBP2, GLRA3, RGPD1, KHDC3L, CLEC5A, DPPA3, ANKK1, NPIPA5, ADGB, RFPL2, MYCT1, UCP3, KCNJ8, PDE7B, PAX7, SLC22A13, SLC15A4, ARHGAP36, SULT1A4, TYW1B, MS4A4A, VSX1,
OAS3, SPATA31H1, GPAT3, TLE7, SFTPA1, TMOD4, OTOS, ZNF726, VN1R1, RHCG, SPMIP10, FIMP1, CCN3, HTD2, PLAAT2, LRRC8C-DT, AGA-DT, PRRT1B, CIMAP1B, CFAP97D2, H4C15, H4C14, SEPTIN12, CBY2, CFAP141,
IQCF3, IFIT1B, SLC45A2, PDE1B, MYH15, NHLRC1, OVOL3, RPL10, ISOC2, TNFRSF17, TRIM60, TRIM69, MIP, CFAP45, CLDN22, PAPOLB, SRPK3, TTR, LRRN4CL, IL16, WNT9B, GDF6, GDF7, GPR85, RBM44,
PCDHB11, SPRN, HCRT, BTNL8, ARR3, WFDC8, ADAM2, NPFFR1, CLEC4C, CYS1, NUPR1, LMOD2, OR56A1, MRLN, DES, ZP1, LRRC32, CAV2, MRPL43, NACA2, EBF3, MAGEA2B, GNA15, NAT2, P2RY13,
VWA7, DCT, PFN4, POU4F2, PLA2G2C, ABI3, MEPE, TTC29, SMPD1, EVI2A, RAD9B, IDI2, TMEM31, KLK15, KLK11, KIAA1210, SVOP, PLCL1, TF, ANKRD55, GDPD3, PLA2G12B, B4GALNT1, ITGAL, PDCD1,
SPHK1, RTP3, HIC1, ERAP2, NLRP6, ANXA1, CETP, RAMP3, CLCNKA, MAS1, NR4A3, KRTAP5-2, C2orf78, POTEI, PSORS1C1, CAPS, LGALS9, KIF12, DHRS7C, RAB7B, MAEL, AOC1, NUTM2B, RNASE1, FGF7,
CDCP2, CIB3, NME9, TRIM11, KPNA6, STRN4, RNF146, CARD19, POMC, PALS1, C19orf73, ACTN4, FAM90A1, TAF7L, ISM2, RP1L1, TCEAL4, SLC16A10, RHOH, ERCC4, H2AZ1, HNRNPU, IL17RE, ZNF8, PDCD6IP,
FRMD5, NUP133, ATIC, UBIAD1, GXYLT2, TTC27, EFR3A, GLI2, CTSZ, ATF2, CCNE2, PSMB2, B3GALNT2, COX5A, PPP2R2D, ATRN, ZBTB35, RGP1, RPL27A, RPL41, SBSPON, EPRS1, KANSL2, PTMA, CHURC1,
EHMT1, MMS22L, F11R, SAMTOR, SFXN2, SHC1, SLC30A6, PSME4, HSD17B14, UBA2, FBXO5, RPS11, SUZ12, SLC12A9

Decreased expression (105):
REPS1 WBP2NL IGDCC3 LETM1 SCTR HADH NRXN3 NAGPA STX3 OR6A2 ZSCAN20 CCDC85C C1orf216 KMT2E MATN4 CFAP210 NPR1 ZFP28 LINGO3 TNNC1 ZNF511 COPS7B EVPL CNTN3 ANO3
CYP2C8 TPPP CCDC92 SP140 PRPH2 CHADL DCAF4L1 H3C4 GOLGA8K ZNF233 LYPD5 SCNN1D SDS TP63 LGR6 KRTAP13-4 IRX3 CD52 TMEM86B CLEC4G AGBL4 DNAJC24 HSPB2 C22orf15 CD101
NIM1K TTLL13 MT1M NEDD4L HOOK2 TARS2 PPP1R21 CEP20 KIF22 SLC25A27 PPFIBP2 RRAGD ADGRB1 KAT8 FBXL15 METTL18 ZNF774 VSTM5 GABARAPL2 SELENOS DNAH17 HRH3 PLAAT5 LCA5L PNCK
TRANK1 MUL1 IGLON5 ADGRG6 MB21D2 C12orf42 CTNNA3 VPS50 BOC PLCD1 SIK1 FAM110A ABCC1 LRPAP1 MARCHF8 C7orf25 KCNIP2 ELF1 MDK BAHD1 COA4 ZNF155 TOMM20 TCEAL1 FOS
TM9SF3 GRM5 DIXDC1 ARL8A CACNG8

Set: DVL3
dishevelled segment polarity protein 3. This gene is a member of a multi-gene family which shares strong similarity with the Drosophila dishevelled gene, dsh. The Drosophila dishevelled gene encodes a cytoplasmic phosphoprotein that regulates cell proliferation. [provided by RefSeq, Jul 2008] (NCBI Entrez Gene Database, 1857)
